CP21R7_NCI-H1573
Homo sapiens, Harmonizome dataset Tahoe Therapeutics Tahoe 100M Perturbation Atlas

CP21R7 perturbation in NCI-H1573 cell line (Tahoe Therapeutics)

Set type: drug perturbation
Association: gene-drug perturbation associations by differential expression of gene following drug perturbation
Measurement: gene expression by RNA-seq

Increased expression (100):
MT2A, GRAMD1B, CXCL8, SLTM, SEC61G, CEMIP, LOC112694756, HSP90B1, ELL2, ASPH, LAMC2, STC1, PITPNC1, HSP90AA1, PHLDA1, ENO1, HIVEP2, ATP11A, CES1, CALM1, ITGA2, ERO1A, SLC25A37, EGFR, TNFAIP8,
CSNK1E, HOMER1, BCAR3, FTH1, GAPDH, NAMPT, CYP24A1, HSPA8, EXT1, ERRFI1, STAT1, SAMD4A, LAMA4, SON, ETS1, DTNA, SIPA1L1, MYH9, OSMR, B2M, KCNMA1, NTSR1, MKI67, RAD51B, AREG,
TPM3, GPAT3, PYGL, PLAUR, YBX3, ATP13A3, JMJD1C, FHL2, KYNU, TBC1D22A, MCTP1, THSD4, MSN, SMAD3, AGO2, LRBA, MAST4, RUNX1, GPATCH2L, RPLP1, BMP6, VEGFC, CHMP1B, EPAS1, NR4A3,
NSUN6, SEMA3C, RNF149, PRRC2C, SP100, DNAJC3, FOXP1, HUWE1, WDPCP, PIK3R3, ITGB1, EIF2AK2, FMNL2, BABAM2, NPAS2, MGAT5, KTN1, ACTN1, GBE1, NFKB1, UBR4, MT1X, PKM, COXFA4L3, STAT3

Decreased expression (100):
LMO7, PTPRM, CEACAM6, TXNRD1, ANXA2, MYOF, PDE4D, KRT7, SLC7A11, CAV1, LIMCH1, RIMS2, CAMTA1, ATP1B1, CD55, RPL37A, TPD52, CCND1, RAB27B, PTMA, IGFBP5, SCD, TBC1D8, AKR1C1, SCEL,
FNDC3B, GNPDA1, KRT8, ACTG1, RAB10, NDRG1, H1-0, AP1S3, CEACAM5, KRT19, S100A10, DOCK5, MAML3, AHNAK, PGK1, ARHGAP32, TMSB10, KPNB1, GCLC, GNB1, PATJ, MCU, PHLDB2, GPRC5A, CPE,
IGFBP3, BMP7, ZMYM2, RAPGEF2, GRB10, SPIRE1, FNIP1, PERP, TMEM165, HNRNPH1, KRT18, KDM2A, MGAT4C, TPT1, AGR2, TES, HDLBP, DENND5B, GOLGA4, FLNB, RPL31, OGA, EZR, PRKCA, HNRNPA2B1,
EYA2, NQO1, RASAL2, PTPRK, WDR45B, BIRC6, SLC5A3, JAK1, ENO2, NAALADL2, CAV2, ARHGAP12, TNS3, GNAS, RPS25, FBXO34, SMURF1, WASF2, LRP1B, IFI6, P4HB, RPS12, CNOT1, RPL35A, HNRNPD
